Gene set: Cd8 Memory Subsets Peripheral GSE148234 1
Species: Homo sapiens
Database: Enrichr library RNAseq Automatic GEO Signatures Human
Study: GSE148234
Set type: genes differentially expressed between conditions of a GEO RNA-seq study

Up-regulated or higher (250):
CD3G, H4C6, ENC1, SIPA1L2, RNF19A, MXD4, GCHFR, PDCD1, CLCF1, RALGAPA1, FCGR3A, ITGAL, LGALS1, CD99, TGFBR3, RBPJ, CX3CR1, PALM2AKAP2, PRDM1, FYN, LCP1, IL18RAP, MXRA7, SLF1, ASS1P1,
PLP2, SP140, DNAJC1, FCRL6, PRSS23, TBCD, RP11-294C11.5, CHST12, RP11-693N9.2, LYAR, PDLIM1, EFHD2, EFNA4, MSN, KBTBD2, ZNF296, IKZF2, SH2D2A, KLF6, S1PR5, ANXA2, PLPP5, CYB561, AIM2, PLXND1,
HEG1, DUSP4, GZMB, RUNX3, COLGALT2, TRGC2, MAP3K8, FGFBP2, NFATC2, TRGV10, RAB27A, HMGB2, CLIC1, PIK3R1, SH2D1A, PLEK, LYST, CTSC, DUSP10, TUT7, IL2RB, RASA1, ST6GALNAC2, GZMH, KIR3DL1,
NKG7, RCAN2, ZEB2, FGR, CCL4, HLA-DMA, IFNG, PTPN4, LAG3, OASL, AOAH, GCNT1, NIBAN1, TRGV8, HLA-DPB1, CXCR6, ATP2B4, AKNA, KIF21A, PYHIN1, PTPN22, APOBEC3C, GRAMD1C, TRDV3, SH2D1B,
IL17C, ERN1, C12orf75, NPC1, RGPD5, DDTL, CCL3L3, FOSL2, CCR5, CYRIA, ARAP2, KLRC4, GLIPR2, MAP3K5, CD8A, EPHA4, GPR171, BHLHE40, JAKMIP1, DUSP2, BTG1P1, OPTN, GNLY, CCL4L2, METRNL,
C1orf21, KLRG1, IL10RA, CREM, EDARADD, TNFAIP3, PTGER4, SLA2, GLUL, APOBEC3G, CEBPD, PPP2R2B, TOX, KLRF1, RP11-277P12.6, TRGC1, SLAMF7, ALOX5AP, CD58, PDGFD, MNDA, CENPE, HLA-DPA1, ADGRG5, YPEL1,
CMC1, NR3C1, JAML, MS4A1, PLEKHF1, SAMD3, TNFRSF1B, ETV2, ANXA1, EIF4EBP1, GYG1, HOPX, CD74, ITGB1, ZNF683, GNG2, SAMSN1, XCL2, GGA2, SYTL2, CFH, SRGN, USP28, ANXA5, ADHFE1,
PLAAT4, SETD2, TPRG1, PTPRM, ENPP5, CYBA, STOM, XCL1, KLRD1, PIK3AP1, ABI3, MYO1F, TP53I11, CLDND1, AHNAK, MSC, ADRB2, RGS2, GABARAPL1, PRF1, APMAP, CCL3, KLRA1P, RGPD1, HLA-DRA,
EOMES, RRN3P2, CTSW, PRR5L, HLA-DRB1, MICAL2, TMCC3, CASP1, F2R, CXCR3, AKAP13, RHOC, CXCR4, PTGDR, CST7, TTC39C, PZP2P, YWHAH, SLA, ST3GAL5, NCR1, GZMA, RDH10, LILRB1, FCGR2C,
TIGIT, JAKMIP2, MPZL3, NHSL2, S100A4, PHLDB2, AUTS2, GPR68, RP9P, PTK2B, MAPK1, CD63, GZMK, DTHD1, PZP, NAA50, FTH1, TBX21, TST, CPNE7, TRGV2, FASLG, CCL5, CDKN2A, PLAAT3

Down-regulated or lower (250):
NSUN5, POLD2, MMP28, THEM4, RPL12, LRRN3, GPR18, RPL19, RPS5, UBE2E2, RPLP0, EEF1B2, ICAM2, SATB1, ETFRF1, CMSS1, NPM1, BNIP3, TMEM123, CASP10, ADTRP, ACTN1, TAF4B, FHIT, PPA1,
AIF1, R3HDM4, JAM3, CKAP4, SFXN1, GAL3ST4, RETREG1, RPS2, TMEM220, CA6, CLMB, RP3-477M7.5, PGD, HSCB, RACK1, RAPGEF6, RPS2P5, NME1, DLL3, RBFA, CD27, ZNF44, DTNBP1, GPRASP1, PLEKHB1,
SPINT2, PAICS, MARCO, C12orf57, FOXO1, RPS8, EIF4EBP3, GIMAP7, MCM2, LDHB, LRRC75A, RPSA, TRAF3IP3, AMN, NELL2, MAFG, SCCPDH, TMEM243, RPL5, RPP40, EXOSC5, PTPRK, REG4, ZNF141, EEF1G,
CCR7, QTGAL, NTAQ1, RPL10, NFKBIZ, HSPD1, VSIG1, HNRNPA1, GPX1, NUCB2, YPEL2, NUDCD1, PADI4, EPHX2, STMN1, C1QBP, TMEM204, KBTBD11, EBPL, ZSWIM7, BACH2, ITGA6, PKIG, TSPAN6, APBA2,
TCEAL9, DPH5, PRXL2A, CAMK4, TBC1D4, MSL3, CPA5, ITK, POLR1C, RPL4, OXNAD1, RPF2, EFNA1, SELL, MAL, METAP1D, RASA4, ENO1, PRPF6, TCF7, HPCAL4, BEND5, SOCS3, WDR88, RIPOR2,
TRBV5-5, TBC1D15, PLAG1, TRBV7-3, THA1P, TRABD2A, FBXL16, RPS6, LDLRAP1, HLA-DOA, HSP90AB1, DNAH6, PSMB5, GTF3A, ETF1, ALKBH2, HRH2, RCAN3, TACC3, CD55, CARS1, TSPAN3, CENPK, RSL1D1, GIMAP5,
MARCHF3, DEPDC7, BZW2, IFNGR2, NOP53, CTSL, CTB-133G6.1, RPL13, CLEC11A, CAMSAP2, FCER1G, PAK1IP1, CD320, NOC2L, IL6ST, FCMR, CMAS, PASK, AHCY, NOG, RASGRP2, RAB6B, DGKA, TRAV30, CCNE1,
IL6R, TRBV5-4, ZNF563, PIM2, PDK1, ZNF101, FASTKD4, RPL8, TEC, RPL7, LEF1, GCSH, RPL3, PLAC8, GOLGA8M, SFRP5, NOP16, NPAT, THNSL1, IMPDH2, SCML1, NHP2, RRP9, SGK1, MPRIP,
PIK3IP1, SERINC5, PKIA, BIRC2, YBX3, DHRS3, ZNF69, LTB, MYC, TESPA1, MDS2, FBLN5, MYB, LSR, RNF157, OCM, BEX3, BEX4, CRTC3, BEX2, ABLIM1, MRTO4, RGS10, FLT3LG, NME2,
TXK, PUS3, GNAI1, MCRIP2, IFRD2, RPS3A, PRMT2, PTPN6, SNX9, PABPC1, LGALS3BP, SH3RF3, CPNE2, LGMN, RPL10A, TLE5, GNL3, CD79A, DNPH1, MEN1, IGF1R, GNG8, RPS3AP12, POLR3H, RP11-799D4.1
